# LPIN2

Organism: Homo sapiens
Source: Enrichr library LINCS L1000 CRISPR KO Consensus Sigs
Set type: genes differentially expressed after knockdown, knockout, mutation or overexpression of the named gene
Resource: https://maayanlab.cloud/sigcom-lincs/#/Download

Up-regulated or higher (246):
FANCI, POLE2, NQO2, NRGN, SLC6A8, KIF11, POLD3, NUDT11, PPP1R1A, ADIRF, TFF3, SPC25, DIRAS3, FECH, HOPX, IMPA2, KIF18A, BANK1, SETBP1, COL1A2, PIGN, FBP1, RPA3, CHEK2, HILPDA,
HOXC6, NCAM1, ZNF423, RAD51, AGTR1, LGR4, ANP32E, GINS2, GSTM3, ADGRL2, KIF4A, PRPF4, EIF2S1, AKR7A2, JCAD, UCHL1, TYRP1, CDKN2C, SUCLG2, NR3C2, INSIG1, NUSAP1, TFDP1, ELOVL6, ARHGAP19,
GINS3, TNS1, SLIT2, OLFM1, LMNB1, LBR, ADGRL4, COL3A1, PLN, IGF1, GSTA1, TMT1A, OIP5, GINS1, STMN2, PRDX2, ADH1B, AOX1, SEMA6A, SIVA1, KIF18B, ZDHHC6, PLA2G2A, ECT2, TRMT5,
LPCAT1, NCAPD3, KIF20A, LAMP5, SLC37A4, ENPP2, DPYSL3, KIF15, FOXM1, LDB2, P4HB, GTSE1, CENPX, MTHFD1, NEK2, CCL19, DUT, ATP1A2, CSF2RB, ADRA2A, EIF3K, CXCL6, POGLUT2, DNAJA3, PAFAH1B3,
ARMCX1, TMSB15A, CDKN1B, SMC1A, TPGS2, CDT1, HMGB3, PRIM1, MYBL2, NMU, GBE1, PRKAR2B, DMD, RMI1, MEIS2, HAPLN1, FXYD6, SLC4A4, HMGB2, SCML1, DCXR, ENO2, PRDX3, FGFR1, FASN,
HBB, NID1, STAR, FAT4, NANOG, PBLD, SMC2, AKR7A3, C7, HNRNPD, RPS5, CDC7, CDC45, HELLS, KRT1, SRGN, GNAI1, CYP2C18, COL14A1, ARL6IP1, BIRC5, ESPL1, CLEC10A, FBL, ASF1B,
OLFM4, LSM5, AURKB, ALPL, OGN, DNMT3B, NEFM, TMEM106C, IDH2, KRT2, DES, TMPO, DLGAP5, PKIA, PRKDC, FBXO5, CA9, SERPINB9, LYVE1, NEIL3, PARPBP, ANPEP, SNRNP25, SCD, PPP3CB,
CYB5A, RGS5, AP2S1, MATN2, ERLIN2, ITSN1, TMEM38B, PTGER3, FIS1, ICMT, PRC1, CIAO3, ACYP1, GOLM1, PCLAF, GSTT2, FGL2, LRRC17, EGLN3, MDFIC, GPI, RAD51AP1, VCAM1, CNN3, WDR7,
PIMREG, CCNE2, SHCBP1, CLIC2, HADH, CCNF, NR2F2, NETO2, CXCL12, POLA1, SERPINB4, FADS2, DET1, TXNL1, TFPI, XPO7, DHCR24, DPYD, DZIP1, NTS, DACH1, MT1E, MAOB, CYTL1, UQCRC1,
NSD2, CXCL14, PTX3, TIMM22, DTYMK, ALDOC, PLK1, PCK1, SFRP1, LIG1, HPF1, MCM6, IGFBP5, BRD3, HMGB1, SNRPA, MAOA, SLC3A1, MAB21L2, FADS1, RTN1

Down-regulated or lower (246):
S100A8, ATP6V0E1, CDKN1A, TNFAIP3, VAMP8, LTF, RCAN1, COBL, KLF6, IFI6, ZKSCAN1, KRT18, CLEC5A, HSPH1, IRF9, SNAI2, SLC5A6, PTPRK, NPC1, GPRC5A, CD59, TUFT1, IFITM1, MYO6, AZGP1,
DNAJC12, INPP4B, MAP1LC3B, PLAUR, SCGB2A1, COG7, SERPINB2, MYO1E, PRSS21, SLC38A1, SLC7A11, ZDHHC11, PIP, PXDC1, RABGAP1L, FOSL2, MYOF, RELB, DNAJB1, ITGB4, USP18, COL9A2, SLC26A2, PPFIBP2, KRT23,
GALNT3, ABCG1, DDIT3, SIK1, KRT19, CD163, PELI1, MAGEA6, PGGHG, GADD45A, HSPA6, ARAP2, ANXA3, UBE2L6, STXBP2, OGA, SPATS2L, BECN1, TRIP6, LIMK2, PLEKHB1, BTG1, MVP, MAGEA3, TGFBI,
LBH, IFRD1, TNFRSF10B, PARP12, PSAP, YBX3, S100A11, ZMAT3, IFI27, DUSP10, FNDC3B, P4HA2, METRN, CSTA, HTRA1, TACSTD2, CEMIP, SLPI, POLD4, RTP4, ATF4, KRT5, IFIH1, CST1, HSPB1,
CRYAB, TM4SF1, ALOX5AP, SLC3A2, ADAM10, COCH, OPN3, GLUL, IL1A, DKK1, CTSD, HMOX1, WIPI1, OAS1, KLF5, TRIM29, C5AR1, SSX1, DSP, RIPK2, ASNS, LIF, ECM1, PTP4A1, RALA,
QPCT, SLC7A5, DHRS2, KIF5B, LAMC2, MYC, APOD, ZBED2, IFI44L, CD55, GABARAPL1, PMEPA1, KRT14, JUNB, CEACAM6, ANXA1, PRSS23, TIPARP, CHAC1, KRT17, CXCL8, S100P, SLC1A1, S100A10, LAMB3,
ADM, GRN, ZFP36, ELOVL1, SPATA20, ATF3, DNAJB2, STK26, RGS16, USP47, MXRA5, IFIT1, RGCC, SCGB2A2, LCP1, INHBA, KYNU, PCDH9, TSPAN13, YPEL5, BAZ2B, SLC39A8, NEU1, SIRT3, MX1,
COL4A5, TPD52L1, MYRF, OAS2, RND3, BTG2, AMIGO2, LCN2, MCOLN1, HTATIP2, CD9, EPS8L2, CCN1, FOSB, HSPA1A, FN1, ZNF394, THBS2, SWAP70, KRT7, INAVA, CYB5R2, COL11A1, IFI44, PPP1R15A,
IER5, HERC6, IRF7, FHL2, IVNS1ABP, SYNGR3, CFB, PRAME, OAS3, CADM1, AREG, PMAIP1, CD14, IRF6, IFI35, LHFPL2, CXCL10, OLR1, ISG20, HLA-DQA1, GPNMB, PERP, CNPY3, NAMPT, SCGB1D2,
ZYX, NCF2, BIK, MMP7, EMP1, MAP7, GTPBP4, TNFRSF12A, LYPD1, SAT1, ISG15, SP100, LEF1, DUSP1, TAP1, TNFRSF21, HSPA2, FOLR1, FTH1, GABRP, SGK1
